Gene set: CPC018 MCF7 6H-BRD-K03015355-10.0
Species: Homo sapiens
Database: Enrichr library LINCS L1000 Chem Pert
Set type: genes differentially expressed after treatment with a drug or compound
Resource: https://clue.io/

Up-regulated or higher (86):
MIS18A, CACYBP, PDE4DIP, PROS1, ARIH1, SLC3A2, EPOR, APMAP, SOX11, APBA1, APPBP2, CLPX, DPF2, RAB21, EI24, TP53BP1, FGA, SRC, RFX1, SNX6, SIKE1, CPN2, ENPP1, CAPN10, NAXD,
FAM234B, RPL18, SPINK2, SSTR3, CAST, ZXDB, ALDH4A1, CASP6, SQLE, ITCH, ZWINT, PKLR, APRT, KCNK5, HLA-DRA, COPS8, ASS1, TOR1AIP1, IER3, SMNDC1, CYP51A1, CDK10, CDC14B, PTPN12, AKT1,
PRX, SMARCC1, CDKN2D, SOD2, C1orf35, SRGN, DNAJB2, ANKRD10, CLDN15, OXA1L, PLXDC1, CPSF7, NOTCH1, CES2, GABBR2, CUL5, VCAN, HSD17B10, AK2, BMP10, ITGB4, SLC14A2, BHLHE40, KCNJ12, ESR1,
SLC22A1, ARHGAP35, HUS1, PLXNA1, DMWD, EPHX2, CARMIL1, CD8B, ADCK2, SNAPC3, HLA-F-AS1

Down-regulated or lower (17):
LIPA, NOSIP, ARID5B, ITGB3BP, ALDOA, STX1A, NR1H2, AKR1A1, ZNF91, CASP1, DYNLL1, ASGR2, CUL9, COL4A3, HEY1, ZNF862, CLEC1B
